Organism: Homo sapiens
Source: CM4AI KOLF21J CRISPRi Gene Perturbation Atlas, Harmonizome

Up-regulated genes (328):
ABCA10, ABCG2, ACMSD, ACP2, ADAMTS18, ADAMTS5, ADAMTSL3, ADCK2, AFDN, AGER, AGFG2, AMER2, AMOT, ANAPC1, ANGPTL2, ANKMY1, ANKRA2, ANKRD13A, ANKRD24, ANO7, APBB3, ARAF, ARHGEF16, ARSK, ASPNAT,
ATG16L2, ATP6V1G2, BANK1, BBS1, BCS1L, BMP7, BOLA1, BRD1, BRD9, BRPF1, C10orf90, C11orf86, C11orf98, C22orf15, C5orf58, C6orf52, CACTIN, CALCA, CAMK1, CCDC178, CCDC192, CCDC40, CCDC9, CCNE2, CD248,
CD79B, CDAN1, CDH4, CELSR3, CEP63, CEP72, CFAP418, CFP, CHAC1, CHDH, CHMP4C, CLBA1, CLCN2, CLCNKB, CLDN4, CLN3, CNPY4, COL6A2, COL8A1, CORO2A, CPQ, CUL7, CYP2A13, DACT2, DENND3,
DGAT2, DNAAF8, DNASE1L1, DOK4, DPEP1, DYNLT2, E2F8, EFCAB5, EFNA1, EHD2, EID3, ELAC1, ELF4, EMP1, EMP3, ERICH1, ETAA1, ETNPPL, ETV4, F8A1, FAHD2A, FAM53B, FANCC, FBH1, FBXO4,
FBXO8, FCGR2A, FGF22, FKBP2, FRMD1, FRMD6, FRZB, FZD8, GALR3, GHRL, GLI3, GOLGA6L9, GPC6, GPR139, GPR82, GRIK3, GSG1L, GTPBP2, GUCY1B1, H2AC13, H2AC15, H2BC6, H3C7, HCFC2, HERC3,
HESX1, HIPK4, HLA-DRA, HMGB1, HOGA1, HSD3B7, HSF5, HTR3A, HYAL3, IDO2, IFT140, INAFM2, IQSEC2, IRAK2, ITPRID2, JADE2, KCNA3, KCNJ9, KDM7A, KLHL31, KLRK1, KREMEN2, KRTAP5-11, LAMC2, LEFTY2,
LMF1, LMOD1, LPAR6, LRRC4, LYG1, LYSMD3, LZTS2, LZTS3, MAEL, MAP1S, MAPK4, MAST4, MBNL2, MCMDC2, MED12, MESD, METTL1, MFSD1, MFSD2B, MGAT4A, MGST2, MINAR1, MMP11, MOXD1, MSH4,
MTCP1, MTERF2, MUS81, MYO1H, MYO3B, N4BP2L1, NAIP, NATD1, NEFL, NFKBIL1, NKAIN2, NME8, NPAS1, NPHS1, NPIPA1, NR2E3, NSD1, NSUN3, NUDT12, P2RY12, PADI2, PAK5, PAOX, PCDHB9, PCTP,
PDE10A, PDK2, PIEZO1, PIGB, PIR, PITPNM2, PKHD1, PKNOX2, PLA2G15, PLCE1, PLEKHG6, PMFBP1, PNPLA5, POMZP3, PPM1M, PPP3CC, PRDM11, PRKACB, PROSER2, PRRC2B, PRSS21, PTRH1, PTRH2, PVALB, PWWP3B,
QRFP, RAB23, RAB35, RASL10A, RBM28, RDH5, RGPD6, RGS11, RHOA, RIBC2, RIC8A, RICTOR, RIMS2, RNF103, RPAP2, RPS15A, RPUSD1, RRP8, RSU1, SAXO2, SCAPER, SCN4B, SDC4, SEC14L3, SEC14L6,
SELENOS, SEMA4G, SERPINI2, SERTAD1, SH2D6, SIDT1, SKAP2, SLC16A5, SLC1A4, SLC22A4, SLC25A28, SLC41A2, SLC47A2, SLC5A12, SLC71A1, SLCO4C1, SMAD9, SMN2, SMYD5, SNORC, SORCS2, SPATA21, SPATC1, SPMIP4, SRSF10,
STAP2, STEAP1, SULT1A3, SULT2B1, SUMO4, SUV39H1, SYDE1, SYNC, TCF15, TCTN2, TEP1, TFPI2, THBS3, TIE1, TLCD2, TMEM150A, TMEM175, TMEM176B, TMEM185A, TMEM220, TMPRSS11A, TRIM35, TRMO, TRMT10A, TTC29,
TTYH2, VIPAS39, WIPI1, WNT9A, YDJC, ZBTB21, ZC3H12D, ZDHHC11, ZFAND2A, ZMYND10, ZNF114, ZNF16, ZNF200, ZNF213, ZNF282, ZNF354B, ZNF382, ZNF48, ZNF487, ZNF519, ZNF548, ZNF559, ZNF669, ZNF699, ZNF736,
ZNF773, ZNF800, ZNF837

Silenced gene: NAA50
